Tetracycline (hydrochloride)_NCI-H23
Homo sapiens, Harmonizome dataset Tahoe Therapeutics Tahoe 100M Perturbation Atlas

Tetracycline (hydrochloride) perturbation in NCI-H23 cell line (Tahoe Therapeutics)

Set type: drug perturbation
Association: gene-drug perturbation associations by differential expression of gene following drug perturbation
Measurement: gene expression by RNA-seq

Increased expression (100):
- RAD51B (RAD51 paralog B)
- HSP90AB1 (heat shock protein 90 alpha family class B member 1)
- IMMP2L (inner mitochondrial membrane peptidase subunit 2)
- MCL1 (MCL1 apoptosis regulator, BCL2 family member)
- GRAMD1B (GRAM domain containing 1B)
- EXOC4 (exocyst complex component 4)
- RPS3 (ribosomal protein S3)
- ERRFI1 (ERBB receptor feedback inhibitor 1)
- EIF2AK2 (eukaryotic translation initiation factor 2 alpha kinase 2)
- HSP90AA1 (heat shock protein 90 alpha family class A member 1)
- SYNE2 (spectrin repeat containing nuclear envelope protein 2)
- STAT1 (signal transducer and activator of transcription 1)
- SFPQ (splicing factor proline and glutamine rich)
- MARCHF4 (membrane associated ring-CH-type finger 4)
- SMYD3 (SET and MYND domain containing 3)
- THSD4 (thrombospondin type 1 domain containing 4)
- RPS12 (ribosomal protein S12)
- HIVEP2 (HIVEP zinc finger 2)
- ELL2 (elongation factor for RNA polymerase II 2)
- TRIO (trio Rho guanine nucleotide exchange factor)
- GBE1 (1,4-alpha-glucan branching enzyme 1)
- EIF4G3 (eukaryotic translation initiation factor 4 gamma 3)
- R3HDM2 (R3H domain containing 2)
- RPS7 (ribosomal protein S7)
- CAVIN1 (caveolae associated protein 1)
- PRRC2A (proline rich coiled-coil 2A)
- PRKCE (protein kinase C epsilon)
- EXOC6B (exocyst complex component 6B)
- SPIDR (scaffold protein involved in DNA repair)
- DOCK5 (dedicator of cytokinesis 5)
- RIMS2 (regulating synaptic membrane exocytosis 2)
- ATP11A (ATPase phospholipid transporting 11A)
- PLCB4 (phospholipase C beta 4)
- SRGAP1 (SLIT-ROBO Rho GTPase activating protein 1)
- UAP1 (UDP-N-acetylglucosamine pyrophosphorylase 1)
- SIPA1L1 (signal induced proliferation associated 1 like 1)
- ENO1 (enolase 1)
- MT2A (metallothionein 2A)
- MDGA2 (MAM domain containing glycosylphosphatidylinositol anchor 2)
- ZBTB20 (zinc finger and BTB domain containing 20)
- EEF2 (eukaryotic translation elongation factor 2)
- TRAPPC9 (trafficking protein particle complex subunit 9)
- EGR1 (early growth response 1)
- ZC3HAV1 (zinc finger CCCH-type containing, antiviral 1)
- MKI67 (marker of proliferation Ki-67)
- SMC4 (structural maintenance of chromosomes 4)
- WWOX (WW domain containing oxidoreductase)
- SRSF5 (serine and arginine rich splicing factor 5)
- CMIP (c-Maf inducing protein)
- BNIP3L (BCL2 interacting protein 3 like)
- RUSC2 (RUN and SH3 domain containing 2)
- BCAS3 (BCAS3 microtubule associated cell migration factor)
- AKT3 (AKT serine/threonine kinase 3)
- SRSF11 (serine and arginine rich splicing factor 11)
- CSNK1A1 (casein kinase 1 alpha 1)
- MDM2 (MDM2 proto-oncogene)
- LDHA (lactate dehydrogenase A)
- ARID1B (AT-rich interaction domain 1B)
- ITSN2 (intersectin 2)
- PCLO (piccolo presynaptic cytomatrix protein)
- C2CD5 (C2 calcium dependent domain containing 5)
- TPM3 (tropomyosin 3)
- SET (SET nuclear proto-oncogene)
- RPS2 (ribosomal protein S2)
- TTC28 (tetratricopeptide repeat domain 28)
- RBFOX2 (RNA binding fox-1 homolog 2)
- EGFR (epidermal growth factor receptor)
- JMJD1C (jumonji domain containing 1C)
- ACTN1 (actinin alpha 1)
- BABAM2 (BRISC and BRCA1 A complex member 2)
- IFI6 (interferon alpha inducible protein 6)
- DNAJC10 (DnaJ heat shock protein family (Hsp40) member C10)
- DCBLD2 (discoidin, CUB and LCCL domain containing 2)
- MYH9 (myosin heavy chain 9)
- NALF1 (NALCN channel auxiliary factor 1)
- INTS6 (integrator complex subunit 6)
- NFAT5 (nuclear factor of activated T cells 5)
- KPNA4 (karyopherin subunit alpha 4)
- FOXP1 (forkhead box P1)
- MED13L (mediator complex subunit 13L)
- CIP2A (cellular inhibitor of PP2A)
- DOCK3 (dedicator of cytokinesis 3)
- TBC1D5 (TBC1 domain family member 5)
- LCLAT1 (lysocardiolipin acyltransferase 1)
- CRIM1 (cysteine rich transmembrane BMP regulator 1)
- MBNL1 (muscleblind like splicing regulator 1)
- OGT (O-linked N-acetylglucosamine (GlcNAc) transferase)
- AEBP2 (AE binding protein 2)
- LGALS12 (galectin 12)
- ZFHX3 (zinc finger homeobox 3)
- HUWE1 (HECT, UBA and WWE domain containing E3 ubiquitin protein ligase 1)
- TANC2 (tetratricopeptide repeat, ankyrin repeat and coiled-coil containing 2)
- MYC (MYC proto-oncogene, bHLH transcription factor)
- DDX39B (DExD-box helicase 39B)
- DAPK3 (death associated protein kinase 3)
- XKR6 (XK related 6)
- YBX3 (Y-box binding protein 3)
- CCDC91 (coiled-coil domain containing 91)
- PTPRN2 (protein tyrosine phosphatase receptor type N2)
- SRRM2 (serine/arginine repetitive matrix 2)

Decreased expression (100):
- GAPDH (glyceraldehyde-3-phosphate dehydrogenase)
- HSPA5 (heat shock protein family A (Hsp70) member 5)
- PABPC1 (poly(A) binding protein cytoplasmic 1)
- HSP90B1 (heat shock protein 90 beta family member 1)
- TMSB10 (thymosin beta 10)
- ERO1A (endoplasmic reticulum oxidoreductase 1 alpha)
- PTMA (prothymosin alpha)
- RPL35A (ribosomal protein L35a)
- CANX (calnexin)
- UBC (ubiquitin C)
- RPS21 (ribosomal protein S21)
- ASH1L (ASH1 like histone lysine methyltransferase)
- CAPZA1 (capping actin protein of muscle Z-line subunit alpha 1)
- AHNAK (AHNAK nucleoprotein)
- ACTG1 (actin gamma 1)
- EIF1 (eukaryotic translation initiation factor 1)
- RPL8 (ribosomal protein L8)
- TPM2 (tropomyosin 2)
- YBX1 (Y-box binding protein 1)
- LRPPRC (leucine rich pentatricopeptide repeat containing)
- S100A10 (S100 calcium binding protein A10)
- RPS15 (ribosomal protein S15)
- KDM3A (lysine demethylase 3A)
- AKAP12 (A-kinase anchoring protein 12)
- H1-0 (H1.0 linker histone)
- RICTOR (RPTOR independent companion of MTOR complex 2)
- TM4SF1 (transmembrane 4 L six family member 1)
- ARPC2 (actin related protein 2/3 complex subunit 2)
- ATP5F1B (ATP synthase F1 subunit beta)
- RPS19 (ribosomal protein S19)
- SLC2A3 (solute carrier family 2 member 3)
- GNAS (GNAS complex locus)
- PPP6R3 (protein phosphatase 6 regulatory subunit 3)
- RPL32 (ribosomal protein L32)
- ZFR (zinc finger RNA binding protein)
- MYL12B (myosin light chain 12B)
- TFPI2 (tissue factor pathway inhibitor 2)
- RPL23 (ribosomal protein L23)
- LMAN1 (lectin, mannose binding 1)
- RBM39 (RNA binding motif protein 39)
- RPL34 (ribosomal protein L34)
- VIM (vimentin)
- SPAG9 (sperm associated antigen 9)
- WASF2 (WASP family member 2)
- TUBB (tubulin beta class I)
- EIF4A1 (eukaryotic translation initiation factor 4A1)
- RPLP0 (ribosomal protein lateral stalk subunit P0)
- CALM2 (calmodulin 2)
- RPS29 (ribosomal protein S29)
- UBE2H (ubiquitin conjugating enzyme E2 H)
- EML4 (EMAP like 4)
- DEK (DEK proto-oncogene)
- PFN1 (profilin 1)
- KMT2A (lysine methyltransferase 2A)
- RPL12 (ribosomal protein L12)
- PPDPF (pancreatic progenitor cell differentiation and proliferation factor)
- PDIA4 (protein disulfide isomerase family A member 4)
- ACTR2 (actin related protein 2)
- FBXO11 (F-box protein 11)
- PCNP (PEST proteolytic signal containing nuclear protein)
- CCND2 (cyclin D2)
- PPP2R5E (protein phosphatase 2 regulatory subunit B'epsilon)
- SCD (stearoyl-CoA desaturase)
- TFG (trafficking from ER to golgi regulator)
- OGA (O-GlcNAcase)
- HIF1A (hypoxia inducible factor 1 subunit alpha)
- RPL37 (ribosomal protein L37)
- ARID4B (AT-rich interaction domain 4B)
- GOLGA4 (golgin A4)
- RSL1D1 (ribosomal L1 domain containing 1)
- RSF1 (remodeling and spacing factor 1)
- SMCHD1 (structural maintenance of chromosomes flexible hinge domain containing 1)
- MARCHF6 (membrane associated ring-CH-type finger 6)
- DARS1 (aspartyl-tRNA synthetase 1)
- COPA (coat protein complex I subunit alpha)
- ARFGEF2 (ARF guanine nucleotide exchange factor 2)
- RAB1A (RAB1A, member RAS oncogene family)
- CD2AP (CD2 associated protein)
- FMNL2 (formin like 2)
- NF1 (neurofibromin 1)
- TAGLN2 (transgelin 2)
- ZCCHC7 (zinc finger CCHC-type containing 7)
- TAX1BP1 (Tax1 binding protein 1)
- POTEF (POTE ankyrin domain family member F)
- SCAF11 (SR-related CTD associated factor 11)
- GARS1 (glycyl-tRNA synthetase 1)
- TMEM131 (transmembrane protein 131)
- RPS6 (ribosomal protein S6)
- WWTR1 (WW domain containing transcription regulator 1)
- RPLP1 (ribosomal protein lateral stalk subunit P1)
- LOC112694756 (uncharaterized LOC112694756)
- TMEM263 (transmembrane protein 263)
- SRP72 (signal recognition particle 72)
- MAP3K2 (mitogen-activated protein kinase kinase kinase 2)
- MT1X (metallothionein 1X)
- RAD21 (RAD21 cohesin complex component)
- GLO1 (glyoxalase I)
- UBE2K (ubiquitin conjugating enzyme E2 K)
- MAP1LC3B (microtubule associated protein 1 light chain 3 beta)
- PPFIA1 (PPFI scaffold protein A1)
